CPC014 SKB 24H-BRD-A25337146-10.0
Homo sapiens, Enrichr library LINCS L1000 Chem Pert

Set type: genes differentially expressed after treatment with a drug or compound
Resource: https://clue.io/

Up-regulated or higher (24):
AAK1, AGRN, AP1M2, CCL5, COL11A2, DNTTIP2, ERG, GINS1, HFE, HPRT1, HSPH1, IDS, IGFBP1, IGFBP2, INVS, MELK, PMM2, PTK2B, RNF34, RUVBL1, STAMBP, STX1A, TBC1D9B, TDP2

Down-regulated or lower (24):
ACAA2 ADAM17 AFM AK2 APEH ATG12 ATP2B1 ATP6V0A1 ATP9A C6orf62 CCKBR CDC16 CHIC2 CLCNKB CLN5 COCH COG2 DLG3 ETAA1 FAM234B NRSN2 NRTN PPP2R5B ZNF821
